Organism: Homo sapiens
Source: Harmonizome dataset LINCS L1000 CMAP Chemical Perturbation Consensus Signatures
Set type: small molecule perturbation
Association: gene-small molecule associations by differential expression of gene following small molecule perturbation
Measurement: gene expression by L1000 assay

Increased expression (27):
INSIG1, FDPS, ST3GAL5, ALDOC, FADS1, DHCR24, TBX2, MSMO1, CYP51A1, ACAT2, SCD, NR3C1, SQLE, SLC2A6, HMGCS1, SQSTM1, ERG28, TSPO, DHCR7, FDFT1, LPIN1, SC5D, PNPLA3, NSDHL, IDI1,
LSS, HSD17B7

Decreased expression (1):
E2F2

Gene list: GSK-343
